Gene list: Amikacin-20 mg/kg in Saline-Rat-Kidney-3d
Species: Rattus norvegicus
Database: Enrichr library DrugMatrix
Set type: genes differentially expressed in rat or human cells and tissues after a compound
Resource: https://ntp.niehs.nih.gov/drugmatrix/

Up-regulated or higher (282):
Plpp3 Arf4 Smndc1 Dgkg Rab11a Hspa4 Fgfr2 Cdc42 Galnt2 Ammecr1l Pacc1 Znrf1 Pnp Akt1 Mrps33 Fbln5 Nr2f6 Kansl2 Arl2bp Ube2b Ccni Papss1 Pnrc1 Snx3 Uso1
Cdc50a Clta Swi5 Col6a1 Slc39a8 Stmn1 Nedd8 Mgat4b Atp6ap2 Slc7a12 Dock8 Dao Serp1 Nedd4 Itgb1 Gatm Lactb2 Pttg1ip PTHR1 Eln Tagln Slc4a4 Vamp2 Arl6 Srsf5
Gucy1b2 Calm2 Tceal8 Rnf19a Rfk Atp5f1c Gk Apoc1 Hmgn1 Tob2 Ldha Pacsin2 Abcb10 HIAT1 Atp5f1a Ankrd13c Hadh Plpbp Rps6 Serpina3c Nlgn2 Slc37a4 Col4a1 Nsmaf Bkgd
Tmem51 Sdhd Wbp1l Sdcbp Pan3 Pkig Cdkn2c Snx2 Pyroxd2 Zc3h15-ps3 Cs Rraga Hao2 Col5a1 Immt Ddi2 Rin2 Cx3cl1 Vapb Hp Espn Ctbp1 Cxxc5 Flna Ppfibp1
Rhoc Mif Ptprj Ybx3 Raly Adi1 Slc25a52 LOC690109 Tmem252 Maf Src Rack1 Afg3l2 Gstt3 Nt5e Rps15 Prph Abhd17c Ndel1 Prkar2a Vdr Acox1 Rpl10 Cltrn Ybx1
Col4a5 Atp2b1 LOC494529 Sostdc1 Trim35 Stat3 Sptbn1 Atrnl1 Calb1 Pcolce Rpl6 Dnpep Ltbp4 Bzw1 Tmem14c Cyp4f6 Gda Use1 Col6a3 Ndfip1 Fth1 Tnc Eif5 Rbp1 Bri3
Alad Pdia3 Adipor2 Wls Rheb Mpc1 Ptcd3 Odc1 Agrn Umod Gclc Zeb1 Stard7 Cryz Ivns1abp Manba Ankmy2 Ece1 Btbd1 Adprs Tfam Ibsp Tubb5 Fmo1 Stt3b
Nfe2l2 Egf Uba2 Rbbp7 Dnajc9 Lrp2 Prc1 Cavin1 Igfbp3 Zfand6 Sdhb Timm8a1 Acadm Plau Rps11 Grn Snw1 Ctsl Dcxr Samm50 Per1 Tspan3 Glul Mogs Hp1bp3
Copa Glod5 Aldh6a1 Furin Dusp7 Hnmt Pcbp1 Rps8 Sypl1 Unc50 Tubb4b Csde1 Pgam1 Secisbp2l Degs1 Alb Slc3a1 Nrep Spp2 Smagp Tgm2 Mrpl43 Igsf11 Kat2b Fhl1
Calm3 Atp5mc3 Ppp1r1b Cdh1 Ankrd10 Golga7 Tmem183a Vdac2 Epb41l5 Rab11fip3 Myh9 Casr Cyp2c11 Ipmk Mxd4 Wsb2 Lrpprc Tsc22d4 Cnppd1 Lyplal1 Ip6k1 Tst Fam120a Tmed2 Fat1
Sparc Bckdhb Ranbp1 Msl2 Fh Pebp1 Ap2m1 Aadat Cltc Slc25a4 Emc10 Dst Pts Tagln2 Mgst1 Uqcrc2 Ehd1 Apcs Snrpb Tpt1 Sephs2 Etnk1 Acy1 Upb1 Cox5a
Dhrs11 Acss2 Psmd2 Rnf7 Dpp4 Tmem134 Atp1b1

Down-regulated or lower (318):
Abhd14b, Acaa1b, Acaa2, Acadl, Acadvl, Acat1, Acsl3, Adss2, Agtrap, Agxt2, Aifm1, Ak3, Akr1a1, Akr1b1, Akr7a3, Anapc15, Anp32a, Anpep, Anxa1, Apoe, Aspa, Atad1, Atf3, Atp5f1d, Atp5mc1,
Atp5mc2, Atp5mf, Atp5pb, Atp6v0b, Atp6v1c2, Atp6v1h, Baat, Bmp4, Bnip3l, Bsg, Btg2, C5h1orf210, Capn15, Ccl6, Ccng1, Cd302, Cd74, Cdip1, Cdipt, Ces1c, Chst10, Cisd1, Cisd3, Clcnka, Clp1,
Cndp1, Cnn3, Cnot8, Coa5, Col18a1, Comt, Coprs, Copz1, Cox17, Cox19, Cox7a2l, Crat, Crb3, Cryab, Csrp1, Cstb, Ctsd, Cul3, Cuta, Cxcl12, Cyb5a, Cycs, Cyp2e1, Ddc, Ddx1,
Ddx24, Decr1, Defb1, Dhrs1, Diaph1, Dlat, Dpp7, Dstn, Dus1l, Dusp3, Eef1b2, Eef2, Eif3h, Elovl1, Emc2, Emc3, Epcam, Ephx1, Eps8, Etf1, Ezh1, Fah, Fn3k, Folr1, Fos,
Fuom, Fxyd2, G0s2, G3bp2, G6pc1, Gabarap, Gal, Galm, Galnt11, Gamt, Gdi2, Ggh, Ghdc, Glb1, Gpx3, Grhpr, Grpel1, Gsta2, Gstm1, Gsta3, Guk1, Hacl1, Hadhb, Hand1, Hcfc1r1, Hdac1,
Higd2a, Hnrnpa1, Hoga1, Hrg, Hspa5, Hspe1, Iah1, Icam2, Id3, Idh3g, Ier2, Igfbp2, Igfbp5, Inhbe, Isyna1, Ivd, Jun, Junb, Kcna2, Kdelr1, Khk, Kiaa1191, Kifc1, Klf6, Krt7,
Lad1, Lamp1, Lamp2, Lamtor2, Larp4b, Ldhb, Ldhd, Lgals8, LOC103690178, LOC302085, Lrpap1, Lyz2, Macrod1, Manbal, Manf, Map4k3, Mdh1, Me1, Mgp, Mpp1, Mrfap1, Mrpl15, Mrpl16, Mrpl21, Mrpl42,
Mrpl9, Mrps24, Mrps5, Msrb1, Mtarc2, Nap1l4, Naxe, Ndrg1, Ndufa10l1, Ndufa3, Ndufa5, Ndufb10, Ndufb8, Ninj1, Nit1, Nit2, Nnt, Nomo1, Npc2, Npm1, Nptxr, Nr0b2, Nr1h3, Ntmt1, Nudt16l1,
Nupr1, P4hb, Pabir1, Pah, Pccb, Pck1, Pcsk7, Pecr, Perp, Pfdn1, Pfdn5, Pgk1, Pgrmc1, Plekhb2, Pmpca, Pmvk, Pole4, Popdc2, Prdx2, Prkcz, Prodh2, Prp2, Prxl2b, Psenen, Psma1,
Psma4, Psmc2, Psmc4, Psme1, Puf60, Rab17, Rab29, Rab5a, Rab6a, Rai14, Rarres2, Rbpms2, Rdh16, Retreg1, RGD1561181, RGD1564906, Rhoa, Rida, Rnasek, Rpl10a, Rpl12, Rpl29, Rps17, Rps19, Rps3a,
Rpsa, RT1-Da, S100a1, S100a16, S100a4, Sar1b, Sat2, Sc5d, Sccpdh, Scnm1, Sdf4, Selenbp1, Selenop, Septin4, Sert1, Sertad1, Shisa5, Sirt5, Slc22a12, Slc22a18, Slc22a2, Slc22a5, Slc25a10, Slc25a45, Slc27a2,
Slc6a18, Slco1a1, Slpi, Smad5, Sod1, Sod2, St3gal6, Stk38, Suclg1, Sumo3, Tacr1, Taldo1, Tcp1, Tff3, Tgoln2, Thnsl2, Timm17a, Tmbim6, Tmem126a, Tmem254, Tmem50b, Tnfsf12, Tns1, Tprg1l, Trappc1,
Trappc2l, Tsc22d1, Tsen15, Txn1, Txnip, Ubqln4, UGT1A6, Unc5a, Urod, Vdac3, Vim, Vkorc1, Vps51, Wdfy1, Wfdc2, Ypel3, Zfp36l1
